# 3d DIS

Organism: Rattus norvegicus
Source: Enrichr library TG GATES 2020
Set type: genes differentially expressed in rat or human cells and tissues after a compound
Resource: https://toxico.nibiohn.go.jp/english/

Genes (195):
Ackr3, Acot3, Adora2b, Afg1l, Afp, Aig1, Akr7a3, Alas2, Aldh1a1, Alox15, Anxa1, Apbb1ip, Apol7a, Arhgap11a, Arhgap18, Asns, Atp8a1, Aurka, BCL2A1A, Bmf, Cacna1f, Camk2d, Ccdc66, Ccnb1, Ccnb2,
Cd53, Cd74, Cdc25b, Cdca3, Cdk14, Cdkn3, Cidea, Cited2, Cldn25, Clec2d2l2, Col1a1, Col1a2, Col5a2, Coro1a, Cpa3, Crem, Crip1, Cry2, Csrp1, Cybb, Cyp2t1, Cyp3a23-3a1, Cyp7a1, Cyp8b1, Dcph1,
Dpysl2, Dtx3l, Dusp1, Ech1, Eci1, Ect2, Ehhadh, Emp1, Epha4, Ephx1, Esm1, Eva1a, Ezr, Fam111a, Fcna, Fem1c, Fgf21, Filip1l, Foxa1, Gask1b, Gclc, Gpnmb, Gpr108, Gsta3, H1f0,
Hamp, Herpud1, Hes1, Hjv, Hnrnpa1, Hnrnpd, Hnrnpu, Hsdl2, Hyls1, Ier5, Il1a, Il6r, Itgal, Jade1, Jchain, Jun, Kif11, Kifc1, Klf10, Klf2, Klf3, Klhl25, Knstrn, Krt19, Cdk1,
Lgals1, Lgsn, Lmnb1, Lox, Loxl2, Ly6e, Mad2l1, Mal2, Mbp, Meis1, Mki67, Mkrn1, Ms4a6a, Msl3l2, Mthfr, Mx1, Nat8f5, Ndufaf1, Nedd9, Nfil3, Nr0b2, Nr1d1, Nr1d2, Nrep, Nupr1,
Nusap1, Oaf, Obp3, Osbpl11, Pabpc1l2a, Parp9, Pclaf, Pde4b, Pdgfrb, Pggt1b, Phgdh, Pkp2, Ppp2r2a, Prc1, Prps2, Psat1, Psmb9, Pspc1, Ptprs, Pttg1, Pycard, R3hdm2, Rarres1, Rbl1, Rnf125,
RT1-CE5, RT1-Da, Rtp3, Sema3c, Setd5, Slc13a4, Slc22a5, Slc4a1, Slc6a6, Slc6a9, Slco1a4, Slco1a6, Smc4, Sox6, Spc24, Sqle, Srek1ip1, St6galnac3, St6galnac4, Stac3, Dst, Sult2a6, Tcf19, Timp2, Tle1,
Tm7sf2, Tmem144, Tmem17, Tmt1b, Tnfaip2, Tnfaip3, Tnfaip8, Tnfrsf11b, Trim59, Tsc22d1, Tsku, Ttk, Tubb5, Ube2c, Ugt2b1, Usp18, Xiap, Zfp189, ZFP750, Zfp90
